Organism: Homo sapiens
Source: Enrichr library LINCS L1000 Chem Pert
Set type: genes differentially expressed after treatment with a drug or compound
Resource: https://clue.io/

Up-regulated or higher (91):
- ACP1 (acid phosphatase 1)
- ACTN2 (actinin alpha 2)
- AKAP13 (A-kinase anchoring protein 13)
- AKAP8L (A-kinase anchoring protein 8 like)
- ANGPT2 (angiopoietin 2)
- ANPEP (alanyl aminopeptidase, membrane)
- AP2S1 (adaptor related protein complex 2 subunit sigma 1)
- APEH (acylaminoacyl-peptide hydrolase)
- ARHGEF6 (Rac/Cdc42 guanine nucleotide exchange factor 6)
- ASIC2 (acid sensing ion channel subunit 2)
- ATP11B (ATPase phospholipid transporting 11B (putative))
- AURKA (aurora kinase A)
- BBLN (bublin coiled coil protein)
- BFSP2 (beaded filament structural protein 2)
- BLNK (B cell linker)
- BLOC1S1 (biogenesis of lysosomal organelles complex 1 subunit 1)
- BORCS6 (BLOC-1 related complex subunit 6)
- BSPRY (B-box and SPRY domain containing)
- BUB1 (BUB1 mitotic checkpoint serine/threonine kinase)
- C5 (complement C5)
- CALM1 (calmodulin 1)
- CCL25 (C-C motif chemokine ligand 25)
- CCNH (cyclin H)
- CD82 (CD82 molecule)
- CENPC (centromere protein C)
- CENPN (centromere protein N)
- CHRNA2 (cholinergic receptor nicotinic alpha 2 subunit)
- CHST5 (carbohydrate sulfotransferase 5)
- CIB2 (calcium and integrin binding family member 2)
- CNTN1 (contactin 1)
- COL8A1 (collagen type VIII alpha 1 chain)
- CREBBP (CREB binding lysine acetyltransferase)
- CREBZF (CREB/ATF bZIP transcription factor)
- CRYGA (crystallin gamma A)
- CRYGB (crystallin gamma B)
- CRYGC (crystallin gamma C)
- CSNK1A1 (casein kinase 1 alpha 1)
- CYP3A43 (cytochrome P450 family 3 subfamily A member 43)
- DBNDD1 (dysbindin domain containing 1)
- DDX19A (DEAD-box helicase 19A)
- DHRS2 (dehydrogenase/reductase 2)
- DIAPH1 (diaphanous related formin 1)
- DICER1 (dicer 1, ribonuclease III)
- DIMT1 (DIM1 rRNA methyltransferase and ribosome maturation factor)
- DLGAP2 (DLG associated protein 2)
- DNAH3 (dynein axonemal heavy chain 3)
- DNTTIP2 (deoxynucleotidyltransferase terminal interacting protein 2)
- DSG2 (desmoglein 2)
- EIF1AX (eukaryotic translation initiation factor 1A X-linked)
- EML3 (EMAP like 3)
- EPS8 (EGFR pathway substrate 8, signaling adaptor)
- EXT1 (exostosin glycosyltransferase 1)
- FSCN1 (fascin actin-bundling protein 1)
- GABRP (gamma-aminobutyric acid type A receptor subunit pi)
- GADD45A (growth arrest and DNA damage inducible alpha)
- GDI2 (GDP dissociation inhibitor 2)
- GNG11 (G protein subunit gamma 11)
- HESX1 (HESX homeobox 1)
- HFE (homeostatic iron regulator)
- HNRNPH2 (heterogeneous nuclear ribonucleoprotein H2)
- HSD17B11 (hydroxysteroid 17-beta dehydrogenase 11)
- HSP90B1 (heat shock protein 90 beta family member 1)
- HSPH1 (heat shock protein family H (Hsp110) member 1)
- HUS1 (HUS1 checkpoint clamp component)
- IGHM (immunoglobulin heavy constant mu)
- KANSL1L (KAT8 regulatory NSL complex subunit 1 like)
- MAN2B1 (mannosidase alpha class 2B member 1)
- MCOLN1 (mucolipin TRP cation channel 1)
- MELK (maternal embryonic leucine zipper kinase)
- NAXD (NAD(P)HX dehydratase)
- NPBWR2 (neuropeptides B and W receptor 2)
- NREP (neuronal regeneration related protein)
- NXT1 (nuclear transport factor 2 like export factor 1)
- PHGDH (phosphoglycerate dehydrogenase)
- PKP3 (plakophilin 3)
- PLS1 (plastin 1)
- PMP22 (peripheral myelin protein 22)
- PNLIPRP2 (pancreatic lipase related protein 2 (gene/pseudogene))
- PRB1 (proline rich protein BstNI subfamily 1)
- PRKAG2 (protein kinase AMP-activated non-catalytic subunit gamma 2)
- PRL (prolactin)
- PSMB8 (proteasome 20S subunit beta 8)
- RPA2 (replication protein A2)
- SESN1 (sestrin 1)
- SPATA6 (spermatogenesis associated 6)
- SSBP2 (single stranded DNA binding protein 2)
- STIMATE (STIM activating enhancer)
- TCEA2 (transcription elongation factor A2)
- THAP11 (THAP domain containing 11)
- TLX2 (T cell leukemia homeobox 2)
- ZNF586 (zinc finger protein 586)

Down-regulated or lower (56):
- RAB3GAP2 (RAB3 GTPase activating non-catalytic protein subunit 2)
- ADM (adrenomedullin)
- HYOU1 (hypoxia up-regulated 1)
- GJB3 (gap junction protein beta 3)
- CALU (calumenin)
- SMC3 (structural maintenance of chromosomes 3)
- IL6ST (interleukin 6 cytokine family signal transducer)
- PLP2 (proteolipid protein 2)
- HSPA1A (heat shock protein family A (Hsp70) member 1A)
- SLC27A3 (solute carrier family 27 member 3)
- HNRNPH3 (heterogeneous nuclear ribonucleoprotein H3)
- PPFIBP2 (PPFIB scaffold protein 2)
- AMDHD2 (amidohydrolase domain containing 2)
- BLCAP (BLCAP apoptosis inducing factor)
- CCR1 (C-C motif chemokine receptor 1)
- ANKRA2 (ankyrin repeat family A member 2)
- NSUN6 (NOP2/Sun RNA methyltransferase 6)
- ATF1 (activating transcription factor 1)
- KCNK5 (potassium two pore domain channel subfamily K member 5)
- ATP2B1 (ATPase plasma membrane Ca2+ transporting 1)
- ELOVL6 (ELOVL fatty acid elongase 6)
- CNOT4 (CCR4-NOT transcription complex subunit 4)
- SPAG7 (sperm associated antigen 7)
- ZBTB35 (zinc finger and BTB domain containing 35)
- API5 (apoptosis inhibitor 5)
- MFNG (MFNG O-fucosylpeptide 3-beta-N-acetylglucosaminyltransferase)
- BNIP3 (BCL2 interacting protein 3)
- NOX4 (NADPH oxidase 4)
- TCFL5 (transcription factor like 5)
- CDK7 (cyclin dependent kinase 7)
- TLCD3A (TLC domain containing 3A)
- ASAP2 (ArfGAP with SH3 domain, ankyrin repeat and PH domain 2)
- ARHGAP35 (Rho GTPase activating protein 35)
- PPIA (peptidylprolyl isomerase A)
- ACRV1 (acrosomal vesicle protein 1)
- OPRM1 (opioid receptor mu 1)
- NPR2 (natriuretic peptide receptor 2)
- IFNA14 (interferon alpha 14)
- OR2W1 (olfactory receptor family 2 subfamily W member 1)
- HUS1 (HUS1 checkpoint clamp component)
- ATP2B3 (ATPase plasma membrane Ca2+ transporting 3)
- FAM153A (family with sequence similarity 153 member A)
- EPAS1 (endothelial PAS domain protein 1)
- KCNA6 (potassium voltage-gated channel subfamily A member 6)
- LEPR (leptin receptor)
- EPB41L1 (erythrocyte membrane protein band 4.1 like 1)
- NALF2 (NALCN channel auxiliary factor 2)
- DTX2 (deltex E3 ubiquitin ligase 2)
- ADCK2 (aarF domain containing kinase 2)
- LPCAT4 (lysophosphatidylcholine acyltransferase 4)
- EFCAB11 (EF-hand calcium binding domain 11)
- FAM149B1 (family with sequence similarity 149 member B1)
- APC2 (APC regulator of Wnt signaling pathway 2)
- ACYP2 (acylphosphatase 2)
- DDX27 (DEAD-box helicase 27)
- PFKL (phosphofructokinase, liver type)

Set: CPC013 HCC515 6H-geldanamycin-10.0
